Organism: Rattus norvegicus
Source: Enrichr library DrugMatrix
Set type: genes differentially expressed in rat or human cells and tissues after a compound
Resource: https://ntp.niehs.nih.gov/drugmatrix/

Up-regulated or higher (286):
Bri3 Entrep1 Hand1 Tsc22d1 Lcp1 Asic3 Tcp11l2 Stmp1 Ptpn11 Map1a Rab21 Hmox1 Atp5f1a Shank3 Plac8 Psma1 Kcnt1 Inhbe Kcna2 Kank1 Tmem147 Vps51 Pln Slc6a18 Sesn1
Pbld1 Kmt2b Slc25a20 S100a4 Ppp2ca Chst10 Coq10a Alpk3 Napa Clu Psmd3 Nol3 Adora3 Bach1 Acat1 Ccl2 Ctdsp1 Araf Penk Rpl23 Perp Abhd2 Rad23b Lmcd1 Gabarap
Bmpr2 Psmd11 Rps8 Ndufa3 Tns1 Hspa8 Atp6v0b Ndufs2 Med1 Btf3 Hspb8 Tnfrsf12a Hipk2 Trim28 Mustn1 Crat Gatad2b Apoe Clpp Lrg1 Id3 Atp5mc1 Mmrn2 Popdc2 Mif
Aldh6a1 Hspb6 Rbm3 Pnpla2 Ctsd Dusp7 Ptgds C1qb Atosb Fam174a Nr0b2 Rpl29 Lrrfip2 Ldhb Bhlhe41 Mfge8 Lgals3 Xdh Clpx Tln1 Tcp1 Kansl2 Srrm2 Hmga2 Adamts1
Gstp1 RT1-Da Igfbp6 Emc3 Slpi Acadl Psmd4 Anxa5 Ccn2 Dsp Acaa2 Folr1 Tnfsf12 Psmc2 Gbe1 Prodh1 Fam111a Baiap2 Rock2 Hprt1 Glul Atp5mc3 Fhl1 LOC690109 Spcs3
Stat3 Cpeb4 Pacsin3 Dusp2 Larp4b Csrp3 Pdk1 Mybpc3 Lyz2 Pecr Pdk4 Psmd2 Sorbs1 LOC120101643 Slc25a4 Gadd45a Klf9 Npm1 Ets2 Ttn Cox8b Gda Ypel3 Adprhl1 Mgat3
Rhoa Echs1 Map2k5 Trim72 Wbp2 Tfg Cipc Mylk3 Nnt Fitm2 Gpnmb Ppfibp1 Ccl6 Txnip Tmod1 Aifm1 C1qa Hadhb Ube2b Rab11fip5 Myh9 Tmed10 Rps15 Tpt1 Cdk19
Eif3g Ndufa5 Cdv3l1 Qki Herpud1 Srsf5 Tacr1 Gpcpd1 Ugp2 Ckm Ciapin1 Lrrfip1 Fam162a Ccng1 Uba2 Plec Cyp4b1 Fh Banf1 Cox6a2 Psma6 Eef1b2 Cisd1 Bag3 Sptbn1
Tmem82 Rai14 Klhl41 Itga7 RGD1561181 Sorbs2 Ak3 Nlgn2 Tjp1 Pts Podxl Mrps5 Slc6a8 Ppp1ca Zfp36l2 Rps17 Sert1 Hspb7 Tmt1a Nop53 Oas1k Ehd1 Snx33 Cavin1 Ddx27
Ptp4a3 Bcr C17h6orf62-ps1 Son Mag Ddx24 Fth1 Amfr Sod1 Dapk1 Ctss Pde4dip Ptgr2 Serping1 Acox1 Pde4b Jade1 Myl3 Nptxr Txn1 Ppp1r18 Itm2c Arhgdib Parm1 Mgp
Acadvl Ppm1a Lrp1 Fgl2 Mrpl15 Mypn Ccnt2 Baat Ubqln4 Etfb Tyrobp Ndufb11 Cyp2e1 Bzw1 Osbpl9 Srm Retsat C1qc Cryab Palm2akap2 Clcn1 Rhot1 Cd36 Ivns1abp Arf5
Obscn Eif3h Fcgrt Clic5 Slc2a4 Rheb Hdac7 Pabir1 Cd63 Cstb Xirp1

Down-regulated or lower (313):
Abi3bp, Acadm, Acot13, Acta2, Actl6a, Actn2, Actr10, Acy1, Adam15, Agl, Akr1b1, Akt1, Alad, Alas1, Alas2, Alkbh3, Ankrd13c, Ap1s2, Apln, Arap1, Arhgap21, Arid2, Arl2bp, Armcx3, Asb8,
Atp1b1, Atp2b1, Atp5f1c, Atp5f1d, Babam2, Bckdhb, Bckdk, Bmal1, Bnip1, Bola3, Bpgm, Btbd1, Bzw2, C20h6orf136, Ca14, Calm2, Camk1, Casq1, Casq2, Cav1, Cavin2, Cavin3, Ccdc141, Ccdc80, Cd1d1,
Cd74, Cdc5l, Cfap20, Chchd3, Ciao2b, Cidea, Cisd3, Clns1a, Cnn3, Coa5, Col14a1, Col4a5, Col5a1, Col5a3, Col6a3, Cops4, Cops9, Coq3, Cox10, Cox5a, Cox7a2l, Cox7b, Cpt1b, Cs, Csde1,
Ctbp1, Cycs, Ddit4l, Decr1, Dennd2b, Derl1, Dhrs11, Dhrs7c, Dkk3, Dlat, Dnajc15, Dnpep, Doc2g, Dram2, Dusp3, Dusp8, Dync1i2, Dync1li2, Dynll1, Dynlt3, Dyrk2, Echdc2, Efnb3, Egln3, Eln,
Emc10, Fabp4, Fam120a, Fblim1, Fbln5, Fbxw5, Fhl2, Fitm1, Flna, Fundc1, Gask1b, Gclm, Gpx3, Grn, Gsta2, H1f0, Hacd1, Hadh, Hcfc1r1, Hdip1, Hhatl, Hip1r, Hk1, Hltf, Hmgn3,
Hopx, Hrc, Hspa5, Hspb3, Hspe1, Htra1, Igfbp5, Inpp5a, Ints14, Irf2bpl, Isca1, Itgb1bp2, Kgd4, Klc1, Klc4, Lage3, Laptm4b, Ldha, Ldhal1, Lhfpl6, Lmod2, Lrpprc, Lrrc4b, Lsm5, Ltbp4,
Lum, Lynx1, Macrod1, Marchf6, Mavs, Mdh1, Mdh2, Mef2a, Mfap5, Mfn2, Miga2, Mims1, Mknk1, Mlip, Mmp15, Mpc1, Mrfap1, Mrpl11, Mrpl16, Mrpl28, Mrpl41, Mrpl42, Mrps14, Mrps23, Mrps24,
Mrps30, Mrps33, Mrps7, Mrps9, Mtfp1, Mtx2, Mxd4, Myadm, Myh11, Ndufaf3, Ndufb10, Ndufb5, Ndufb8, Ndufv2, Nid2, Nme2, Nrep, Ogt, Ola1, Pacc1, Pacsin2, Papolb, Pcbp1, Pcolce, Pcsk6,
Pdia3, Pgam1, Pgap4, Pgk1, Pgm2, Phb2, Phpt1, Pitpnb, Pla2g5, Plekhf1, Plpp3, Plpp7, Pmp22, Pole4, Ppif, Ppp1cb, Ppp1r14c, Ppp1r3c, Prkra, Prph, Psmb3, Ptges2, Purb, Rab3a, Rack1,
Raly, Rangrf, Rbis, Rbpms2, Rnf128, Rpl10, Rpl12, Rpl6, Rps11, Rps19, Rps20, Rps6, Rpsa, Rrad, Rtl8a, Rxrg, Samm50, Sccpdh, Schip1, Sdcbp, Sdhd, Selenof, Selenow, Serbp1, Serf2,
Sh3bgr, Slc25a3, Slc38a2, Sln, Smad5, Smim7, Smtn, Snapin, Snrnp27, Sox18, Sparc, Sparcl1, Spink8, Spop, St3gal5, Stmn1, Strip1, Sub1, Sugp2, Sulf2, Synj2, Tfam, Tfrc, Tigar, Timm10,
Timm21, Tle5, Tmcc2, Tmem134, Tmem14c, Tmem38a, Tmem41a, Tmem65, Tnni3, Tnni3k, Tomm22, Tpm1, Tpm2, Tppp3, Trak1, Trappc2l, Trex1, Trim35, Tsc22d4, Tspan12, Tspan3, Tuba1b, Tubb4b, Tubb5, Unc119,
Uqcc2, Uqcrc2, Urod, Vdac2, Vdac3, Vegfb, Vim, Vps29, Wdr1, Wls, Wsb2, Xpo7, Ywhah

Set: 123-Trichloropropane-108 mg/kg in CMC-Rat-Heart-3d
